Silenced gene: OXSR1
Species: Homo sapiens
Database: CM4AI KOLF21J CRISPRi Gene Perturbation Atlas, Harmonizome

Up-regulated genes (230):
PTGIR, CDKN2A, SPANXB1, SIGLEC7, PAX4, SNAI2, MYCN, SLC5A1, MTMR11, C5AR2, RIIAD1, FAM107B, KIF2B, OR52A1, C1orf162, LRRC63, ALDH3B2, EVI2A, GOLGA8K, PKHD1L1, CD200R1, GPX6, ZNF510, SPATA2, PAX6,
ASB17, DNAJB4, BCO1, CAPSL, LEPROT, DRD4, TUBB6, SLC36A2, PRAP1, KCTD4, CSNK2A2IP, POM121L2, TRIM27, CTAGE9, ATXN3, BSND, BTG4, RADIL, ZSCAN5B, CPSF4L, SLC45A2, IL27, METTL1, PAX7, ACP3,
GTF2A1L, RRH, BHMT, TRIM58, LRCOL1, GLIPR1L2, TDRKH, ABLIM1, CCER2, LOXL4, AKR1B15, PRDM12, RGR, MLIP, FGF21, C19orf67, MLANA, LCNL1, PDILT, FGG, TREML1, OR14A16, CPZ, TMEM185B, TRIM69,
PRR18, VAV1, LHX2, HAPLN2, KCNV1, PRH2, TMC2, CCL27, IL22RA2, CD8B, PIAS3, SEZ6L, LBHD1, ACSM4, ENTHD1, RNF222, RPL22, RGCC, TMEM238L, FAM193B, GPD1, CBX8, SPATS1, DLK1, GPR55,
ARR3, PABPC1L2A, STK31, APOL3, NDRG1, ZNF75D, KIAA1210, PIEZO2, GCOM1, FETUB, TBC1D26, DAAM2, NPAS4, CTNNA3, UBE2L5, GUCY1A1, CNGB3, TNNC2, GDNF, GSTT2B, SYCP2, PTPN1, KLHL30, KRT76, DCAF8,
RPL17, GABRA4, BCKDHB, SHOX, MISP, MTMR1, CES4A, TRIM73, RLN1, ABCA10, IL1R1, OR51L1, LYVE1, IL33, TMEM191B, OVOL3, CEBPE, HAND1, PTCRA, RDH12, SMIM43, TRIM63, SPINK6, DLX3, CHRM4,
KCNAB1, PLA2G4E, AGAP3, TIPIN, UCP3, ZNF836, STAP1, LRRC32, NPIPA8, OR52E5, UGT1A8, RAB17, SLC25A41, SYT15, ZNF236, FGF7, CXCL1, NT5C1A, GPR35, COX8C, SLC28A3, ISLR, ART4, SPATA31F3, SERPINF1,
H3C14, CBLN3, COL6A5, BTBD16, LRRC10B, ESPNL, OXT, EXOC3L4, KCNIP4, IP6K1, LOC124906892, NT5DC4, UTS2, PPP1R3B, TDRD10, C17orf114, TBXT, NDRG3, COL17A1, SRGAP1, TP53AIP1, NUDT18, PGC, NAA11, HLA-DPA1,
TNFRSF13B, EPS8L1, UGT2B7, DCAF8L2, AMTN, LYZ, TGFB2, OPN3, IFITM5, ADAM20, SMYD1, ABHD16B, EPOP, TTLL13, SCN10A, DMRTC1B, PRR4, MUC19, CD200R1L, R3HDM4, ALOX15B, PLVAP, MCCD1, STARD6, C11orf16,
PPP1R3G, NMUR2, PNLDC1, SHISA5, TNFSF4
